# R6/1 Vs WT Striatum Changed Genes PMID28743452

Organism: Homo sapiens
Source: Enrichr library HDSigDB Human 2021
Set type: gene signatures collected for Huntington's disease research
Resource: https://www.hdinhd.org/

Genes (225):
ABI3BP, ACKR2, ACTN1, ACTN2, ACVR1, ADCY5, ADORA2A, ADRA2C, AGFG2, AGO4, AHI1, AJM1, AKAP9, AREL1, ARHGAP33, ARPP19, ASB11, ASIC1, ATP2B2, ATXN1, B3GNT2, C8orf44-SGK3, CA11, CA12, CACNA2D3,
CACNB3, CALCR, CALN1, CAMK1G, CAMKK1, CAMKK2, CAMKV, CAP1, CAPSL, CAVIN4, CCM2, CD72, CHAT, CHN1, CHRM4, CHST1, CLEC12A, CLSPN, CNR1, CNTNAP1, CNTRL, COCH, CTXN1, DAGLA, DDIT4L,
DIO2, DLEU7, DNAH1, DPY19L3, DRD1, DRD2, DUSP14, ECE2, EPB41L4B, FAIM2, FANCB, FARP2, FBXO32, FCHO1, GABRD, GALNT17, GALNT18, GCNT2, GDPD5, GEMIN8, GIPC2, GPD1, GPR158, GPR83, GPX6,
GRIN2A, GRM1, GRM4, GUF1, HBEGF, HECW2, HLF, HOMER1, HPCA, HRH3, HTR2A, HYAL2, IDO1, IGFBP5, IL20RA, INF2, INHBA, INKA2, INPP5J, ITGA5, ITGA9, ITPKA, ITPR1, IVNS1ABP, JAG1,
KAZN, KCNAB1, KCNH3, KCNK2, KCNQ3, KCTD1, KDM3A, KRT222, L3MBTL3, LDLRAD4, LRRK2, LRTM2, MAPK4, MARK2, MAST3, MPP3, MTCL1, MYO3B, NEFM, NELFB, NETO2, NEXN, NFE2L1, NFYA, NIN,
NPAS2, NPL, NPR2, NREP, NTM, OSBP2, OTOF, PARD3, PCDH20, PDE1B, PDE7B, PELI2, PHACTR1, PLPP2, PLXDC1, PLXND1, PMEPA1, POLR2A, PPP1R16B, PPP1R1B, PPP1R9B, PPP3CA, PPP4R4, PRKCB, PRMT8,
PSME1, PTPN5, RAB15, RASGEF1B, RASGRP2, RASL11B, RBM11, RDH12, RERG, RGS14, RGS19, RGS2, RGS9, RHOBTB2, RIN1, RNF112, RNF144A, ROBO3, ROR1, RPS6KA4, RRAGD, RXRG, RYR1, SAT2, SCN4B,
SEC14L1, SEMA4G, SEMA7A, SFMBT2, SGK3, SH3RF2, SKIL, SLC24A4, SLC25A29, SLC41A1, SLC4A4, SLC5A7, SMARCD1, SMPD3, SMURF1, SNX25, SPATA2L, SPINT2, SPTBN2, SRPRB, ST8SIA2, ST8SIA3, STK32A, STRN, SYT12,
SYT2, TACC1, TBC1D8, TESC, TGFA, TMC3, TMEM44, TMOD1, TPX2, TRANK1, TRAT1, TRIM9, TRMT2B, TRPC3, TRPC6, UBTF, USP28, VRK1, VWA5A, WDR31, WDR6, ZBTB8A, ZCWPW1, ZFYVE28, ZSWIM6

Study: PMID:28743452
